Organism: Homo sapiens
Source: Enrichr library LINCS L1000 Chem Pert
Set type: genes differentially expressed after treatment with a drug or compound
Resource: https://clue.io/

Up-regulated or higher (158):
ABCC3, ACSS3, AMDHD2, ARG1, ARL4C, ASAH1, ATF4, ATP9A, BAG1, BHLHE41, BNIP3L, BPTF, CAMLG, CAPRIN2, CD55, CDIPT, CDK19, CDK7, CERS2, CHI3L1, CIRBP, CLCN7, COBL, COL9A3, COLEC12,
CRBN, CSGALNACT1, CSNK2A2, CTSA, CTSB, CTSD, CXCR4, CYBRD1, DARS1, DCLK1, DEPP1, DNAJB2, DYNC1H1, EIF2D, EIF4B, ENO2, ENPP2, FABP7, FAM50A, FCER1G, FGFR1, FLOT1, FOXN3, FOXO1, FOXO3,
FXR1, GADD45A, GATAD1, GBP2, GOLGA8A, GOLGA8B, GOLGA8H, GPC4, GPX4, GSAP, HBP1, HEATR1, HEXA, HSD17B11, ID4, IDS, IGBP1, IGFBP3, INSR, IRS1, IRS2, ITPR2, JAG1, KLHL21, KLHL24,
LAMA3, LAMB2, LAMC1, LAPTM5, LETMD1, LGALS3, LGALS8, LIMS1, LOC100505650, LOC399491, LPP, MAFF, MAN2B1, MET, MFAP5, MGAT4B, MID1, MMP13, MS4A3, N4BP2L1, NOP53, NOTCH2NLA, NPC1, NPC2, NPIPA1,
NUCB1, OPTN, PAWR, PCMTD2, PDGFA, PDGFC, PDLIM5, PHYH, PILRB, PKD1P1, PLAAT3, PLIN2, PRG2, PRKCSH, PRKD1, PRSS21, PSAP, PSD3, PTEN, RAB13, RARRES2, RASGRP1, RETREG2, RFNG, RIOK3,
RNASE1, RRAGC, RRAGD, SAT1, SELENOP, SFRP4, SLC35E2B, SMYD2, SNHG32, SOD2, SPATA20, SPOCK1, SPTAN1, SPTBN1, SQSTM1, ST13, ST7, STAB1, SYT17, TBC1D15, TENT5A, TFPI, TM4SF1, TOMM20, TPM1,
TPP1, TTC17, VAT1, WASHC4, WSB1, ZNF277, ZNF292, ZNF91

Down-regulated or lower (171):
SKP2, GMNN, IFI44, RAD51C, CDC45, GALNT12, FEN1, BAG3, DTL, RFC4, KIF20A, FGFBP1, VRK1, CYP27B1, NET1, DKK1, CENPU, CEP55, PMAIP1, MICB, PDIA4, IGKV1-5, CKS1B, TIGAR, PIK3R3,
DHFR, ACOT7, NUSAP1, PHGDH, HAT1, MYBL2, PIP, CBR1, MKI67, DUT, UCP2, ZWINT, HCAR3, ATAD2, RFX5, PARM1, CDC6, TIMELESS, SHCBP1, CDKN3, MSH6, EZH2, RACGAP1, TUBG1, SMC2,
CHEK2, DSCC1, STMN2, UCHL1, FXYD3, NQO1, MCM7, CYCS, RFC3, RAB11FIP1, SDF2L1, POLE3, STMN1, DACH1, PRC1, MYCBP, NELL2, PSAT1, LIG1, CCNA2, PTGS2, EXO1, MFAP4, PSPH, RANBP1,
HSPH1, CKS2, EIF4EBP1, OLFM1, PTTG1, FABP1, FANCI, TSPAN13, EMP2, RAD51, MAD2L1, LRRC59, TK1, RMI1, TFF3, TRIM14, CSTA, RNASEH2A, PRR15L, SUV39H1, NCAPG2, NAV3, BCHE, BIRC5, EBP,
MGP, PCLAF, HSPA8, NAT1, MCM10, INPP4B, RRM2, CYC1, COL13A1, GINS2, SQLE, PCNA, GARS1, GINS1, RRM1, ELOVL6, MCM6, SPC25, LMNB1, ZWILCH, CEACAM1, MCM4, TYMS, GINS4, TXNDC9,
H2AX, IL7R, IFIT1, SEC24D, PLK4, ECT2, MELK, ASF1B, PCK2, POLR3K, MCM2, CDK2, RAD51AP1, EREG, CHAC1, GPX2, CEACAM6, NTRK2, LSM4, MCM5, DLGAP5, GATA3, MARS1, HBB, POLA2,
MCM3, PNP, CCL19, CDC25A, TMEM97, TRIP13, CDK1, ORC6, BRCA1, CCND2, MYBL1, PBK, TMPO, H4C3, TPX2, FBP1, OIP5, DDIT4, ASNS, NEIL3, POLE2

Set: LJP006 LNCAP 24H-torin-1-10
